Organism: Homo sapiens
Source: Enrichr library LINCS L1000 Chem Pert
Set type: genes differentially expressed after treatment with a drug or compound
Resource: https://clue.io/

Up-regulated or higher (57):
GPRC5A, H2BC21, ADI1, PRAF2, SCGB2A2, KRT5, H3C10, ZCCHC14, H2BC7, TFF3, IGHM, ATF3, H2BC8, H2AC8, FZD7, PAX5, SLC25A4, DST, CALM1, H2AC6, PEG3, RCOR1, H2BC12, TRPS1, DAAM1,
NXN, H1-2, ODC1, CD24, CCDC92, TOB1, CCNG2, NR4A3, AKR7A2, BLNK, OSR2, H2BC12L, IRF6, TPD52L1, IMPDH2, CPA3, CIRBP, EIF4A3, CKS2, CEBPA, SERPINB5, COQ8A, CLIC3, RAB11FIP1, GSTM3,
COL2A1, ASMTL, H2BC9, PPP3CA, H2BC4, H2BC6, H2AC25

Down-regulated or lower (76):
TFPI2 CCL2 S100A11 MUC16 CHST2 PDE4B NRIP1 INA DEFB1 FGA C5 SV2B FGB CRYZ NPTX1 GUCY1A1 PDLIM5 ADGRG2 PPARG PDE4A RCN1 MRPL15 SORBS3 GUCY1B1 ST3GAL5
ARL4C CP FGG CA12 ANXA1 SST C1S SLC4A4 FXYD5 SUV39H1 NTS ABCC4 NECTIN3 TFPI UGT2B28 MLLT11 POLE2 AKR1B10 EMP3 DCLK1 PON2 CCDC86 PYCR1 CBR3 TPM1
CXCL5 CEACAM5 GREM1 FCHO1 GLRX SNAP25 SEZ6L2 CD200 MMD GDF15 FAM13A CXCL14 ALDH3A1 TCERG1 SPRY2 EDN1 PTGS2 HMGCS1 LRRC41 MGLL TM4SF1 PRSS23 STEAP1 RGS2 HOXB7
RAP1GAP

Set: LJP008 A549 24H-(+)-JQ1-10
